# CPC013 MCF7 24H-BRD-K09485525-10.0

Organism: Homo sapiens
Source: Enrichr library LINCS L1000 Chem Pert
Set type: genes differentially expressed after treatment with a drug or compound
Resource: https://clue.io/

Up-regulated or higher (68):
- CRYZ (crystallin zeta)
- HTR3A (5-hydroxytryptamine receptor 3A)
- LMO4 (LIM domain only 4)
- ABCA1 (ATP binding cassette subfamily A member 1)
- DPT (dermatopontin)
- NPAS2 (neuronal PAS domain protein 2)
- DKK3 (dickkopf Wnt signaling pathway inhibitor 3)
- DCAF6 (DDB1 and CUL4 associated factor 6)
- ANXA2P1 (annexin A2 pseudogene 1)
- CRISP1 (cysteine rich secretory protein 1)
- ATP2B1 (ATPase plasma membrane Ca2+ transporting 1)
- TLE6 (TLE family member 6, subcortical maternal complex member)
- ARHGAP22 (Rho GTPase activating protein 22)
- SORBS3 (sorbin and SH3 domain containing 3)
- CD81 (CD81 molecule)
- CREB1 (cAMP responsive element binding protein 1)
- GHR (growth hormone receptor)
- CACNG5 (calcium voltage-gated channel auxiliary subunit gamma 5)
- SPDL1 (spindle apparatus coiled-coil protein 1)
- CARD10 (caspase recruitment domain family member 10)
- FIS1 (fission, mitochondrial 1)
- DUSP22 (dual specificity phosphatase 22)
- VWA7 (von Willebrand factor A domain containing 7)
- APOE (apolipoprotein E)
- KLHL26 (kelch like family member 26)
- NAXD (NAD(P)HX dehydratase)
- ANK1 (ankyrin 1)
- TLCD3A (TLC domain containing 3A)
- BATF (basic leucine zipper ATF-like transcription factor)
- UBQLN2 (ubiquilin 2)
- ASCL1 (achaete-scute family bHLH transcription factor 1)
- DSG2 (desmoglein 2)
- EP300 (EP300 lysine acetyltransferase)
- STK10 (serine/threonine kinase 10)
- FAM53C (family with sequence similarity 53 member C)
- NRXN2 (neurexin 2)
- BHLHE40 (basic helix-loop-helix family member e40)
- TRIM13 (tripartite motif containing 13)
- ELOVL6 (ELOVL fatty acid elongase 6)
- APMAP (adipocyte plasma membrane associated protein)
- DLEC1 (DLEC1 cilia and flagella associated protein)
- CYP2E1 (cytochrome P450 family 2 subfamily E member 1)
- SH3BP5 (SH3 domain binding protein 5)
- CACYBP (calcyclin binding protein)
- ADH5 (alcohol dehydrogenase 5 (class III), chi polypeptide)
- SMC1A (structural maintenance of chromosomes 1A)
- DDX18 (DEAD-box helicase 18)
- CTRB2 (chymotrypsinogen B2)
- ATP6V0E1 (ATPase H+ transporting V0 subunit e1)
- FOXM1 (forkhead box M1)
- PLPBP (pyridoxal phosphate binding protein)
- ETV2 (ETS variant transcription factor 2)
- PPP2R5D (protein phosphatase 2 regulatory subunit B'delta)
- ERLIN1 (ER lipid raft associated 1)
- LOXL1 (lysyl oxidase like 1)
- GUCY1B2 (guanylate cyclase 1 soluble subunit beta 2 (pseudogene))
- AQP1 (aquaporin 1 (Colton blood group))
- PKP3 (plakophilin 3)
- PTK2B (protein tyrosine kinase 2 beta)
- TMEM230 (transmembrane protein 230)
- EDEM3 (ER degradation enhancing alpha-mannosidase like protein 3)
- ENDOU (endonuclease, poly(U) specific)
- CEP76 (centrosomal protein 76)
- CDHR1 (cadherin related family member 1)
- ATP6V0C (ATPase H+ transporting V0 subunit c)
- ANXA2P2 (annexin A2 pseudogene 2)
- HLA-DRA (major histocompatibility complex, class II, DR alpha)
- ARHGAP19 (Rho GTPase activating protein 19)

Down-regulated or lower (162):
GUCA2B, AMH, GNB3, CIAO3, GNPDA1, FGF18, C2CD2, FOLH1, DUSP3, ARHGEF10, ANKHD1, DEGS1, BTN3A1, CENPA, H2AC8, AASDHPPT, BACH1, COA1, DDOST, ANXA2, RPN1, ANKRD2, GMPR2, MYL9, COL5A1,
DBN1, ALOX12B, CDC123, FRAT2, ACTB, ADI1, ARHGDIB, DUSP7, DBR1, LAGE3, ELMO1, OXCT1, BMAL1, ARL1, TRAM2, HNRNPC, DSCC1, SACK1E, GARNL3, ADGRB3, H2AZ2, CASP10, ADGRE3, HROB, FUT2,
EIF4EBP1, GK, CHST3, DMWD, ACTA1, CYP2D6, PSME2, ARHGAP26, PEX11A, CDH18, LSR, ALOX12, FRAT1, ANXA3, BCAR3, GRK3, CNOT4, PTPRC, CDC6, CNTLN, DCAKD, EGFR, RRN3, GABRG2, CYP51A1,
ASTN1, AGGF1, ATP8B4, KIFBP, CLDN9, CD6, ALDH6A1, AMBRA1, PAFAH1B3, ARMC8, CD86, ADAM5, CASP3, PIP4K2B, JMJD6, ALAD, ANK1, GAS7, GPATCH3, CCDC33, BCAT1, TXNL4B, ELF5, GNAS, PRB1,
CNIH1, YJU2, GABRA5, ATP5MJ, SATB1, EED, ASB1, PHC1, ARSB, AMD1, COL4A6, DAXX, BCAP29, CDC14A, BAD, ARHGEF40, CDKL5, SMC4, ZNF862, EPOR, ADCY1, FUBP1, AP1M2, FGFR2, PPP1R13B,
ERG, EID1, ST3GAL5, ABCD1, CEP104, IKBKB, CPSF7, HAMP, TIMM17B, FERMT2, ACTR5, H2BC5, ANKLE2, GFI1B, GMIP, CHRNA4, CES3, GUCY1A2, CDK16, GTF2A1, C7, IL1B, ZC2HC1C, DNAAF2, KYAT3,
CD47, STAT5B, AP4S1, ABHD2, ARIH2, ANKRD27, GPX7, FXYD3, APAF1, BCL6, CDC16, CD84
